LJP006 LNCAP 3H-BMS-345541-3.33
Homo sapiens, Enrichr library LINCS L1000 Chem Pert

Set type: genes differentially expressed after treatment with a drug or compound
Resource: https://clue.io/

Up-regulated or higher (38):
A2M, ANXA1, ASPN, CALM3, CD74, CFI, CPB1, CSRP1, DKK3, EREG, FGFR3, H4C3, HLA-DQA1, HLA-DQB1, IFI27, IQGAP1, LGALS3, LYZ, MDK, MEIS2, MMP9, MSMB, NIBAN1, NPTX2, PLBD1,
PLK2, PSMB9, PTN, RBP1, RGCC, RGS4, S100A8, SERPINA1, SPAG4, TMOD1, TRIM2, VTCN1, XIST

Down-regulated or lower (12):
- OLFM1 (olfactomedin 1)
- DMBT1 (deleted in malignant brain tumors 1)
- HSD11B2 (hydroxysteroid 11-beta dehydrogenase 2)
- TFF3 (trefoil factor 3)
- RNMT (RNA guanine-7 methyltransferase)
- MGLL (monoglyceride lipase)
- MAP3K4 (mitogen-activated protein kinase kinase kinase 4)
- ZMIZ1 (zinc finger MIZ-type containing 1)
- TOX3 (TOX high mobility group box family member 3)
- CD24 (CD24 molecule)
- NUP62 (nucleoporin 62)
- HBB (hemoglobin subunit beta)
